GNAQ
Homo sapiens, Harmonizome dataset CM4AI KOLF21J CRISPRi Gene Perturbation Atlas

guanine nucleotide binding protein (G protein), q polypeptide. This locus encodes a guanine nucleotide-binding protein. The encoded protein, an alpha subunit in the Gq class, couples a seven-transmembrane domain receptor to activation of phospolipase C-beta. Mutations at this locus have been associated with problems in platelet activation and aggregation. A related pseudogene exists on chromosome 2.[provided by RefSeq, Nov 2010] (NCBI Entrez Gene Database, 2776)

Set type: gene perturbation
Association: gene-gene perturbation associations by differential expression of gene A following perturbation of gene B
Measurement: gene expression by RNA-seq

Increased expression (246):
NTRK2, WNT3A, HES3, CASP4, CCNB3, SLC25A41, PROB1, CCL5, GJB5, PAX7, APOA2, FETUB, PDYN, GFRA3, SBK2, CFHR3, TMPRSS11F, CST11, ABCC3, MYBPHL, MAP3K7CL, SPINK7, SLC16A11, PRICKLE4, TMEM176A,
OLIG3, NUGGC, PRDM16, CLCN1, RNF39, HIC1, GPAT2, TIE1, ARSH, CCDC87, RNASE6, PCDHGA11, HRG, ATOH1, BRICD5, GPR22, LIM2, KCNRG, ADGB, CXCL2, GUCY2F, LRRC10B, RGPD4, TTLL9, SHE,
LRRIQ4, MAFA, SYCP2, SPATA31G1, LOC122539214, STING1, TLE7, ARX, OXSR1, YIPF7, ROPN1L, CXCL13, KRT80, SPRR2F, FOXN4, CCN6, CLXN, CIMAP2, THSD8, DUSP13B, C8orf90, LOC124903233, H3C14, TMEM269, IQCN,
TENT5D, GARIN1A, RTL9, CEACAM6, TMPRSS4, NR1I3, CKM, IL31RA, NXPE2, TRIM60, TEX101, ZBTB16, LOC128125816, ELAVL4, DNMT3L, FPR2, CXCL16, IL6, ADRB3, CSAG2, PNPLA1, OR10AG1, OR2D3, FAM131C, IL1RN,
MS4A13, ZFP3, INSRR, TLR5, ZNF99, FXYD3, OR9Q1, GOLGA6C, SLC6A17, HAVCR1, F2RL2, PCDHGA3, LMOD3, VWA3B, SIAH3, LRRK2, KAZALD1, FLRT3, CPSF4L, ABCG8, CNTF, DYDC1, SERPINB11, KLHL6, GRK1,
THTPA, AQP4, QNG1, ZNF843, ASTL, SAMD5, TRIM7, CYP2D6, EFCC1, TYR, KLHDC1, CCDC78, EOMES, PDK4, PHACTR3, TMPPE, PLCD4, ATP10B, MSR1, LY96, ZC3H12D, TPPP3, SCNN1D, FCRLB, AGAP2,
VAV1, IP6K3, ITGAM, ESAM, CARD6, MAPK8IP2, CLCNKB, CLEC2A, FGF10, TMEM86B, GLT6D1, CLPSL2, SLX1A, POPDC2, ABRA, LANCL3, TGM3, CYP3A43, PSD2, IER5L, RORC, FRMPD2, KDM6A, HNRNPUL2, RUNDC3B,
DNAJC12, BMPER, PNRC2, CCDC93, ADRA2A, NOTCH2NLC, RHOF, DTD2, SPIRE1, ANKIB1, P2RY1, INPP5J, BEND4, MAPK14, KCNF1, OSBPL10, ARHGAP42, SLC35E2B, C1orf116, ACAN, PTGER4, IMMP1L, NPAS2, GALNT9, TMPRSS5,
SLC16A6, PRIM2, GON7, FAM3C, NKIRAS2, SRPK2, NEURL1B, ACAA1, SLC12A7, RPL3L, REM2, TECTA, PCDH20, HBEGF, CTSO, ZNF524, BATF3, CFAP74, ZCCHC18, TTC17, SLC44A5, DOCK7, PGS1, TJP3, POU6F1,
WDR41, PCSK1, ADCY1, FLCN, POLR3A, TMEM220, FIGN, TMBIM1, TTC33, DCLRE1C, TRMT1L, FIGNL1, KPNA5, BCAP31, DCAF8, NUTM1, KCTD5, SLC52A2, CACNG8, PATZ1, FYB2

Decreased expression (116):
- KIAA2012 (KIAA2012)
- ZNF473 (zinc finger protein 473)
- COL11A2 (collagen type XI alpha 2 chain)
- GABRD (gamma-aminobutyric acid type A receptor subunit delta)
- MPZL2 (myelin protein zero like 2)
- LRRTM2 (leucine rich repeat transmembrane neuronal 2)
- SOX8 (SRY-box transcription factor 8)
- SSUH2 (ssu-2 homolog)
- C22orf15 (chromosome 22 open reading frame 15)
- MYF6 (myogenic factor 6)
- TGM2 (transglutaminase 2)
- PADI2 (peptidyl arginine deiminase 2)
- BMP4 (bone morphogenetic protein 4)
- SNPH (syntaphilin)
- LDHC (lactate dehydrogenase C)
- FAM161B (FAM161 centrosomal protein B)
- ABCG5 (ATP binding cassette subfamily G member 5)
- TRPV2 (transient receptor potential cation channel subfamily V member 2)
- CEP295NL (CEP295 N-terminal like)
- NUDT17 (nudix hydrolase 17)
- NFAM1 (NFAT activating protein with ITAM motif 1)
- COL7A1 (collagen type VII alpha 1 chain)
- KLF9 (KLF transcription factor 9)
- ESR1 (estrogen receptor 1)
- PCDHA11 (protocadherin alpha 11)
- MYZAP (myocardial zonula adherens protein)
- SLC2A1 (solute carrier family 2 member 1)
- BEND6 (BEN domain containing 6)
- C2orf81 (chromosome 2 open reading frame 81)
- CFAP90 (cilia and flagella associated protein 90)
- ZCCHC12 (zinc finger CCHC-type containing 12)
- CHL1 (cell adhesion molecule L1 like)
- SLC22A8 (solute carrier family 22 member 8)
- GDA (guanine deaminase)
- PTPRN (protein tyrosine phosphatase receptor type N)
- HUS1B (HUS1 checkpoint clamp component B)
- CD40 (CD40 molecule)
- BCO1 (beta-carotene oxygenase 1)
- FSD2 (fibronectin type III and SPRY domain containing 2)
- SPDYE17 (speedy/RINGO cell cycle regulator family member E17)
- ELMO2 (engulfment and cell motility 2)
- TGFBR3L (transforming growth factor beta receptor 3 like)
- RPLP0 (ribosomal protein lateral stalk subunit P0)
- SEC24C (SEC24 homolog C, COPII component)
- EIF5A (eukaryotic translation initiation factor 5A)
- PRICKLE1 (prickle planar cell polarity protein 1)
- SLC16A2 (solute carrier family 16 member 2)
- LDAF1 (lipid droplet assembly factor 1)
- GNAQ (G protein subunit alpha q)
- TMEM63A (transmembrane protein 63A)
- KLRG1 (killer cell lectin like receptor G1)
- RABEPK (Rab9 effector protein with kelch motifs)
- ZNF684 (zinc finger protein 684)
- RPS6KA2 (ribosomal protein S6 kinase A2)
- CNBD2 (cyclic nucleotide binding domain containing 2)
- STAB2 (stabilin 2)
- UBIAD1 (UbiA prenyltransferase domain containing 1)
- ZDHHC7 (zDHHC palmitoyltransferase 7)
- CHKA (choline kinase alpha)
- DNAJA4 (DnaJ heat shock protein family (Hsp40) member A4)
- VGF (VGF nerve growth factor inducible)
- ZNF577 (zinc finger protein 577)
- ETS2 (ETS proto-oncogene 2, transcription factor)
- RPL10 (ribosomal protein L10)
- CADM2 (cell adhesion molecule 2)
- AFF4 (ALF transcription elongation factor 4)
- LINC02762 (long independently transcribed non-coding RNA 2762)
- REP15 (RAB15 effector protein)
- DTX2 (deltex E3 ubiquitin ligase 2)
- ARL9 (ARF like GTPase 9)
- JAG2 (jagged canonical Notch ligand 2)
- EIF1AX (eukaryotic translation initiation factor 1A X-linked)
- WDR31 (WD repeat domain 31)
- NUDT4B (nudix hydrolase 4B)
- SAMM50 (SAMM50 sorting and assembly machinery component)
- RPL24 (ribosomal protein L24)
- SCUBE2 (signal peptide, CUB domain and EGF like domain containing 2)
- PPP1R3E (protein phosphatase 1 regulatory subunit 3E)
- ZNF223 (zinc finger protein 223)
- ARG1 (arginase 1)
- KRT18 (keratin 18)
- PCMT1 (protein-L-isoaspartate (D-aspartate) O-methyltransferase)
- TET2 (tet methylcytosine dioxygenase 2)
- EPPK1 (epiplakin 1)
- NBN (nibrin)
- GAPVD1 (GTPase activating protein and VPS9 domains 1)
- MAP3K9 (mitogen-activated protein kinase kinase kinase 9)
- LYN (LYN proto-oncogene, Src family tyrosine kinase)
- HECTD3 (HECT domain E3 ubiquitin protein ligase 3)
- LMOD1 (leiomodin 1)
- RNF128 (ring finger protein 128)
- FPGT (fucose-1-phosphate guanylyltransferase)
- LYRM1 (LYR motif containing 1)
- CANT1 (calcium activated nucleotidase 1)
- PRUNE1 (prune exopolyphosphatase 1)
- EMP2 (epithelial membrane protein 2)
- MRPL40 (mitochondrial ribosomal protein L40)
- CCT3 (chaperonin containing TCP1 subunit 3)
- NRG4 (neuregulin 4)
- PDE8A (phosphodiesterase 8A)
- PSMA7 (proteasome 20S subunit alpha 7)
- CHCHD7 (coiled-coil-helix-coiled-coil-helix domain containing 7)
- HDAC2 (histone deacetylase 2)
- PLA2G3 (phospholipase A2 group III)
- ANGPTL2 (angiopoietin like 2)
- ITGA7 (integrin subunit alpha 7)
- PARD6B (par-6 family cell polarity regulator beta)
- GAS2 (growth arrest specific 2)
- PABPC1L (poly(A) binding protein cytoplasmic 1 like)
- SLC7A10 (solute carrier family 7 member 10)
- APOBEC2 (apolipoprotein B mRNA editing enzyme catalytic subunit 2)
- XNDC1N (XRCC1 N-terminal domain containing 1, N-terminal like)
- RAB39B (RAB39B, member RAS oncogene family)
- RAB3C (RAB3C, member RAS oncogene family)
- MED27 (mediator complex subunit 27)
- ZMAT4 (zinc finger matrin-type 4)
